Organism: Rattus norvegicus
Source: Enrichr library DrugMatrix
Set type: genes differentially expressed in rat or human cells and tissues after a compound
Resource: https://ntp.niehs.nih.gov/drugmatrix/

Up-regulated or higher (316):
Acp5, Acta1, Acta2, Acyp1, Adgre5, Aif1, Ak3, Akr1a1, Alox15, Alox5ap, Amfr, Anapc15, Apoa1, ARD1, Arhgdib, Arpc1a, Arpc1b, Atg101, Atp1b3, Atp5f1d, Atp5mc2, Atp5pb, Atp5po, Atp6v1c1, Bach1,
Bcas2, Bloc1s2, Bnip3l, Brd2, Bri3, Bsdc1, Bsg, C1qa, C1qb, C1qc, Canx, Capg, Carhsp1, Cc2d1b, Ccl6, Cd36, Cd47, Cd48, Cd53, Cd63, Cd74, Cdc25b, Cdc42, Cdkn1b, Cdr2,
Ciao2a, Cma1, Cmpk2, Cmtm7, Cndp1, Cnn2, Cnot8, Cnpy3, Coa5, Col1a1, Comt, Cops9, Copz1, Coro1b, Cotl1, Cox7a2l, Cpa3, Cpne3, Creg1, Csde1, Csrp1, Cstb, Ctdsp1, Ctsd, Ctss,
Ctsz, Cxcl12, Cyb561a3, Cyb5a, Cycs, Dazap1, Ddx1, Ddx27, Ddx6, Degs1, Dek, Dennd4b, Dhrs1, Dnajc8, Dnase1l3, Dpp7, Eef1b2, Eef1e1, Eef1g, Eif2ak1, Eif3g, Eif4e2, Emc6, Erp29, Ethe1,
F5, Fam89b, Farsb, Fbl, Fcf1, Fcna, Fech, Fermt3, Fmnl1, Fth1, Gadd45a, Gadd45gip1, Gapvd1, Gar1, Gatad2b, Gda, Gnb1, Gpnmb, Gpx3, Gypc, H2az2, Hacd2, Hdac1, Hemgn, Higd2a,
Hipk1, Hmox1, Hnrnpa1, Hnrnpf, Hp, Iah1, Id3, Idh3g, Ifit1, Ikzf5, Inpp5f, Isca1, Isy1, Isyna1, Itgb2, Kansl2, Khk, Kmt2b, Kmt5c, Lamp1, Lamp2, Lamtor1, Lamtor2, Larp7, Lcp1,
Ldha, Lgals1, Lgals3bp, Lilrb4, Limd2, LOC120101643, LOC366772, LOC498277, LOC685548, Lrg1, Lsm8, Lsp1, Lyz2, Maf1, Mag, Map2k5, Map3k12, Marcksl1, Mbd3, Mdc1, Mmp9, Mob1a, Mob2, Mpp1, Mrpl18,
Mrps16, Msrb1, Mxd3, Myl11, Myo1g, Nap1l4, Naxe, Ncln, Ndufb10, Ndufb8, Nedd4, Nkg7, Nme1, Nop53, Npc2, Npm1, Nsa2, Nubp1, Nudt21, Orm1, Oxa1l, Pcna, Pcolce, Per1, Pgghg,
Pgls, Phospho1, Pip4k2a, Plac8, Pnrc1, Pnrc2, Polr2c, Polr2i, Ppm1a, Ppp1ca, Ppp1cc, Ppp3ca, Prdx1, Prdx2, Prpsap2, Psma1, Psma4, Psmb10, Psmb2, Psmb3, Psmb9, Psmc1, Psmc4, Psmd13, Psmd3,
Psmd4, Psmd6, Psme1, Ptp4a3, Ptpa, Pts, Pttg1ip, Puf60, Pycard, Rab11b, Rab4b, Rapsn, Rasgrp2, RGD1561181, Rheb, Rhog, Rnf10, Rnf5, Rpl10a, Rpl12, Rpl21, Rpl29, Rpl32, Rpl39, Rpp30,
Rps10, Rps17, Rps19, Rps20, Rps5, Rpsa, Rraga, RT1-Da, RT1-DMb, S100a9, Scoc, Sdhb, Selenop, Sert1, Sft2d1, Slc25a3, Slc48a1, Slpi, Smad5, Smim14, Smox, Snrpa, Snw1, Snx3, Sparc,
Spc24, Spp1, Srgn, Srm, Srsf11, Ssbp3, Ssna1, Stat2, Stmp1, Taldo1, Tcof1, Tgfbr1, Tmbim6, Tmcc2, Tmem176a, Tnip1, Tnpo3, Tpm4, Tpsb2, Tpt1, Trak2, Trappc1, Trim28, Trir, Tsc22d1,
Tubb5, Txnip, Ubqln1, Ubqln4, Ucp2, Unc119, Uqcrc2, Utp3, Vcam1, Vim, Vps29, Wbp2, Ybx1, Ypel3, Ywhag, Zbtb7a

Down-regulated or lower (284):
Tfrc, Derl1, Anapc4, Wdr13, Hmgn1, Timm13, Nptxr, Akap17a, Cr1l, Stmn1, Ptpn6, Ptcd3, Trim27, Ltap1, Dusp7, Tyrobp, Nlgn2, Hprt1, Rbm39, Ptpn11, Alas2, Kcna2, Rmi1, Gsta2, Usp33,
Atp6ap2, Vdac3, Skap2, Ppp1cb, Casp2, Glod5, Sf3b3, Pdia3, Hp1bp3, Rack1, Dnajc9, Prr13, Cops4, Ybx3, Tmed9, Macroh2a1, Nme2, Cdkn2c, Babam2, Abcb6, Gripap1, Rnpc3, Dhx38, Lcp2, Anxa1,
Pklr, Hmga2, Mki67, Jchain, Zc3h15-ps3, Snrnp27, Tmed7, Gpcpd1, Uso1, Etnk1, Rab27a, Slc7a9, Ncapd2, Chchd3, Cpeb4, Resf1, Emb, Uba2, Snx5, LOC690109, Zfand6, Cnot9, Rfc1, Racgap1, Scn4a,
Son, Brox, Ttyh3, Rbm10, Tmed2, Rbm8a, Adora3, Cept1, Ghdc, Atg12, Atp5mc3, Hk1, Spcs3, Syvn1, Itpa, Rps3a, Urod, Lyl1, C17h6orf62-ps1, Mesd, Tmod1, Ceacam1, Cox5a, Anp32e, Mrps5,
Hnrnpm, Ppp4r3a, Hopx, Banf1, Tcp1, Ndel1, Tfam, Xpo1, Selenof, Cbfb, Pdlim1, HIAT1, H2ax, Rps15, Sh3bgrl3, Pcbp1, Haus4, Rps8, Rbbp7, Rsbn1, Asxl1, Pld2, Ccni, Glul, Uqcrh,
Stard7, Slc30a9, Npy, Cd37, Sfpq, Fem1b, Ran, Tbce, Calm2, Mgst1, Pabir1, Trappc13, Sec11a, Atosb, Cdca4, Cltc, Phb2, Flna, Ap1s2, Lsm14a, Chmp5, Gmfg, Arl5c, Tln1, Ube2j2,
Cdv3l1, Ywhah, Psmc2, Cfl1, Xpo7, Mxd4, Gpbp1, Ca2, Fam174a, Tardbp, Fgf9, Txn1, Wdr1, Hnrnpk, Vdac2, Rbis, Ube2b, Eif5b-ps1, Tacr1, Dapk1, Dnmt1, Cdc50a, Hmgb1, Rps6, Inhbe,
Tspan3, Dync1i2, Ifrd2, Rab6a, Mknk1, Mmp14, Tagln2, Afg3l2, Clk4, Tmem50a, Actl6a, Lcn2, Top1, Arhgap11a, Emc10, Prg2, Igfbp5, Exoc3l4, Lrba, Cenpt, Cdk1, Pon2, Use1, B3GNT1, Sptbn1,
Krcc1, Zfp260, Rps11, Diaph1, Rsad2, Hmbs, Katnbl1, Cxxc5, Incenp, Eif4e, Pmpca, Cd2bp2, Tnfsf13, Fbxw5, Dohh, Serpini2, Nup107, Nedd4l, Ubl3, Prph, Atp5f1a, Stk38, Uhrf2, Pecr, Mier1,
Snrpel1, Prc1, Coxfa4l3, Popdc2, Lsm5, Arrb2, Lgals3, Rere, Cirsr, Myh9, Cnppd1, Faap24, Sdcbp, Nup93, Tmem14c, Rnaset2, Rrp7a, Ankrd10, Mmp2, Ldhal1, Tgoln2, Akt1, Usp32, Swi5, Serbp1,
Topbp1, Thada, Lig4, Bpgm, Rpl23, Smap2, Ankrd13c, Arl6ip5, Cggbp1, Serf2, Mthfd2, Hrg, Pan3, Cdk11bl1, Nfe2, Mta2, Eri1, Msl2, Memo1, Cnot10, Zfc3h1, Tuba1b, Stt3b, Copb2, Vps51,
Prps1, Akap12, Med24, Nup210, Pacc1, Fhl1, Kel, Capn15, Fcnb

Set: Bithionol-333 mg/kg in Corn Oil-Rat-Bone marrow-1d
